Gene set: BRD-K73723329
Species: Homo sapiens
Database: Harmonizome dataset LINCS L1000 CMAP Chemical Perturbation Consensus Signatures
Set type: small molecule perturbation
Association: gene-small molecule associations by differential expression of gene following small molecule perturbation
Measurement: gene expression by L1000 assay

Increased expression (165):
METTL25B, TAF1D, VIM, GALNT7, RHBDF2, ARAP1, GSTZ1, AHR, TMEM43, CAPG, MORC4, CST1, FANCL, DUSP10, EGFR, DUSP4, TNC, AHCYL1, TLE1, NPR2, ADORA2B, FN1, SMC3, RAI14, IFT140,
RGS5, LAMA4, BCL6, TNS2, LPXN, SP100, TMEM135, MED1, MYO6, FNDC3A, PRKAG2, TP53BP2, TNIK, MED17, PSD3, TENM4, FOXI1, FRY, COL6A3, DNMT1, ITPR2, DDX47, CNIH3, GLRB, ARMCX2,
SNTB1, ADCY7, CAPN2, YEATS2, IRF9, ITGA2, ANXA2P2, SELL, SLC39A2, SUGP2, ZNF334, PDLIM4, TTC9, MSN, SASH1, PARD3, SFSWAP, TXNRD1, ZNF133, TFCP2, NEAT1, FBN2, CTNNA1, NFIC, WHRN,
CSPG4, BEX4, ETS2, GMPR2, SPART, CLIP1, CSTB, BBS1, FCER2, DOCK10, OSBPL3, EDEM1, EFNA5, CST4, GRAMD2B, SOX11, DOCK9, SPRY2, NFE2L3, CUL4A, CD55, MED12, FNDC3B, POSTN, SIGLEC15,
PLAAT4, SIX1, RYK, S100A6, SCAF8, DYNC1LI2, SFTPB, MACF1, AHNAK, NT5E, ARL6IP5, PANX1, FTSJ1, TM9SF4, HEY1, TCEAL9, SLC2A10, MTMR11, LAMP3, MRE11, DUSP5, MET, TBC1D8B, PTPN12, TRIP6,
RASGRP1, LAT2, ELOVL5, TMEM255A, PAM, PXN, SDR39U1, CTSH, FHL2, PRKCD, MRPL3, ZC3H7A, DLG5, PPFIBP2, LGALS1, TCEA1, PFKP, EPS8, TACC2, NCOR1, SLC12A8, CD82, ZNF43, TCHH, ZNF22,
ZNF146, DDX60, RGS1, MEN1, ABTB2, SYNJ2, HOXB6, DPAGT1, HOXB2, NUP205, SQSTM1, BCAR3, ADAMTSL3, MYOF, CTSL

Decreased expression (231):
SLC2A8 USP46 NME8 ACTL7A PRM2 GLRX5 ATXN7L1 PIAS2 AKAP3 EXOSC9 ALB SPAG11B RASL11B RFWD3 RASSF8 POLR2D ATP5MF SPC25 RIPK1 CDC25A LAGE3 AURKB DCUN1D4 ANKRD7 MTCH2
AKIRIN1 CNGA1 PRPS1L1 CHEK2 BUD23 PGK2 SYNGR4 DEFB126 FBXO9 KLHL11 ERVMER34-1 MT1M TRAPPC8 E2F1 DUSP9 SCAMP2 GPR176 ASIP KPNA2 CELA3B CELP SLC5A2 ACSBG2 RBMXL2 RAD51
SLC10A3 EPHX1 SKA1 CA3 WFS1 KIR2DS4 DEFA4 MSRA ADGRA3 USP2 PRDX6 BLM MBNL3 OAZ2 ZNF391 AOC1 ASIC2 TUBB4A FECH AURKAIP1 GAPDHS PPP1R2C GPM6A LDB3 CA4
TRIM37 GCA PPP2R5D NEFH TMEM11 SPCS3 ACTL7B PGLYRP1 PARPBP SLC6A2 CCNF MGAT1 CERK GLRX2 AOC3 AAGAB SHCBP1L SERPINA4 SNAP29 BTD EIF4EBP2 YBX2 LGMN EPB42 CPB1
GRK6 PRKACA KIAA0232 MICB PIP4K2C DUSP26 BRINP3 NRBP1 PNLIPRP2 BMP8A GPD1 FXYD1 SYT1 BRDT LIM2 TSNAX CEP55 NDUFA3 SNX6 GIPC2 SLC25A14 GTF2E1 PRPH2 ZNF204P GYG1
ORC1 MOSPD1 ICAM5 CELA3A CEACAM8 AP3S1 VDAC2 TLL2 UBE4B TNP1 SLC30A10 LDHAL6B SI CRISP2 ORM1 MT1G CELA2A CYP4F2 ZNF839 ZER1 BIRC5 CAPN3 XK SLC5A12 MYH4
NCAPH EDDM3A NCAPG HOXD10 AUNIP SURF1 CFD RFC5 PTGDS FNDC4 SLC30A4 APOH DCP2 PLIN1 FCGRT TXNL4A HAGH CCNE1 MCUR1 NOSIP RECQL4 ELP5 RMDN3 LILRB5 LIAS
CMC2 NXF3 A1CF FAM111A EIF5A2 NOCT TEX14 TRIM36 POLQ CTRL VDAC3 SLC25A31 DEDD TSPAN13 DPT EIF4A3 CRISP1 PKMYT1 SLC15A2 SLCO5A1 GABRA3 XPNPEP2 BCORL1 KLHL18 TACO1
KLHL7 BMP8B ACTN3 KCNJ4 MT1F CCL8 ATP5F1A ACSL6 ABCD1 WDR76 KHK MYD88 STIL GPC5 AQP2 SMCP BPI DKKL1 CTSV IL18RAP NGLY1 BAG5 PACC1 PCK1 ABCF3
HIRIP3 GIT1 SLC25A44 REXO5 SNCA DCLRE1B
